Organism: Homo sapiens
Source: Harmonizome dataset CMAP Signatures of Differentially Expressed Genes for Small Molecules
Set type: small molecule perturbation
Association: gene-small molecule associations by differential expression of gene following small molecule perturbation
Measurement: gene expression by microarray

Increased expression (99):
- POLR3D (RNA polymerase III subunit D)
- JHY (junctional cadherin complex regulator)
- OSMR (oncostatin M receptor)
- KLF12 (KLF transcription factor 12)
- SCGB2A2 (secretoglobin family 2A member 2)
- PIP5K1A (phosphatidylinositol-4-phosphate 5-kinase type 1 alpha)
- RGS20 (regulator of G protein signaling 20)
- ZNF573 (zinc finger protein 573)
- USP20 (ubiquitin specific peptidase 20)
- SPPL2B (signal peptide peptidase like 2B)
- CYP1A1 (cytochrome P450 family 1 subfamily A member 1)
- ELMO3 (engulfment and cell motility 3)
- DNAJB12 (DnaJ heat shock protein family (Hsp40) member B12)
- GIT2 (GIT ArfGAP 2)
- EIF1AY (eukaryotic translation initiation factor 1A Y-linked)
- BMP5 (bone morphogenetic protein 5)
- AGMAT (agmatinase (putative))
- LY6D (lymphocyte antigen 6 family member D)
- AHI1 (Abelson helper integration site 1)
- GLP1R (glucagon like peptide 1 receptor)
- MITF (melanocyte inducing transcription factor)
- NF2 (NF2, moesin-ezrin-radixin like (MERLIN) tumor suppressor)
- C8ORF60
- SIM2 (SIM bHLH transcription factor 2)
- TTC28 (tetratricopeptide repeat domain 28)
- ARHGAP35 (Rho GTPase activating protein 35)
- MPPE1 (metallophosphoesterase 1)
- C2CD2 (C2 calcium dependent domain containing 2)
- SLC1A7 (solute carrier family 1 member 7)
- EEF2KMT (eukaryotic elongation factor 2 lysine methyltransferase)
- IFITM1 (interferon induced transmembrane protein 1)
- PDLIM7 (PDZ and LIM domain 7)
- VWA5A (von Willebrand factor A domain containing 5A)
- TMEM80 (transmembrane protein 80)
- CDKN2A (cyclin dependent kinase inhibitor 2A)
- WWTR1 (WW domain containing transcription regulator 1)
- ATP8B2 (ATPase phospholipid transporting 8B2)
- RNF43 (ring finger protein 43)
- AMT (aminomethyltransferase)
- MFAP3L (microfibril associated protein 3 like)
- RANBP3 (RAN binding protein 3)
- DAPP1 (dual adaptor of phosphotyrosine and 3-phosphoinositides 1)
- GSTM1 (glutathione S-transferase mu 1)
- SMARCD1 (SWI/SNF related BAF chromatin remodeling complex subunit D1)
- ALDH1A3 (aldehyde dehydrogenase 1 family member A3)
- KLF4 (KLF transcription factor 4)
- TAPBP (TAP binding protein)
- NF1 (neurofibromin 1)
- ZNF589 (zinc finger protein 589)
- MICAL1 (microtubule associated monooxygenase, calponin and LIM domain containing 1)
- ACTG2 (actin gamma 2, smooth muscle)
- EDEM2 (ER degradation enhancing alpha-mannosidase like protein 2)
- PAX5 (paired box 5)
- SOCS2 (suppressor of cytokine signaling 2)
- PRELID3A (PRELI domain containing 3A)
- PLA2G10 (phospholipase A2 group X)
- ZNF609 (zinc finger protein 609)
- CEACAM6 (CEA cell adhesion molecule 6)
- S100A4 (S100 calcium binding protein A4)
- TLE4 (TLE family member 4, transcriptional corepressor)
- PDAP1 (PDGFA associated protein 1)
- ZC3H3 (zinc finger CCCH-type containing 3)
- PLPPR2 (phospholipid phosphatase related 2)
- HIF1AN (hypoxia inducible factor 1 subunit alpha inhibitor)
- JMJD4 (jumonji domain containing 4)
- APC (APC regulator of Wnt signaling pathway)
- ABCB6 (ATP binding cassette subfamily B member 6 (LAN blood group))
- IFIH1 (interferon induced with helicase C domain 1)
- IGFBP3 (insulin like growth factor binding protein 3)
- PIGL (phosphatidylinositol glycan anchor biosynthesis class L)
- TMPRSS15 (transmembrane serine protease 15)
- RAD52 (RAD52 DNA repair protein)
- BICD1 (BICD cargo adaptor 1)
- NEK11 (NIMA related kinase 11)
- CLCN7 (Cl-/H+ antiporter 7)
- MYL5 (myosin light chain 5)
- MARK2 (microtubule affinity regulating kinase 2)
- ARTN (artemin)
- KATNB1 (katanin regulatory subunit B1)
- BMP1 (bone morphogenetic protein 1)
- LSS (lanosterol synthase)
- MYCL (MYCL proto-oncogene, bHLH transcription factor)
- COL8A1 (collagen type VIII alpha 1 chain)
- HNRNPU (heterogeneous nuclear ribonucleoprotein U)
- CEP97 (centrosomal protein 97)
- PBX2 (PBX homeobox 2)
- MAP4 (microtubule associated protein 4)
- ZNF710 (zinc finger protein 710)
- SMURF1 (SMAD specific E3 ubiquitin protein ligase 1)
- POFUT2 (protein O-fucosyltransferase 2)
- CFHR4 (complement factor H related 4)
- DACH1 (dachshund family transcription factor 1)
- VEGFA (vascular endothelial growth factor A)
- TMEM144 (transmembrane protein 144)
- QTGAL (queuosine-tRNA galactosyltransferase)
- ZNF33B (zinc finger protein 33B)
- TIMM8A (translocase of inner mitochondrial membrane 8A)
- KLHL25 (kelch like family member 25)
- PARD3 (par-3 family cell polarity regulator)

Decreased expression (100):
- WBP2 (WW domain binding protein 2)
- RPL23AP32 (ribosomal protein L23a pseudogene 32)
- QDPR (quinoid dihydropteridine reductase)
- TRPC4AP (transient receptor potential cation channel subfamily C member 4 associated protein)
- ATAD3A (ATPase family AAA domain containing 3A)
- CTNNBIP1 (catenin beta interacting protein 1)
- ZNF669 (zinc finger protein 669)
- ASPSCR1 (ASPSCR1 tether for SLC2A4, UBX domain containing)
- MCRS1 (microspherule protein 1)
- EVPL (envoplakin)
- CLUHP3 (CLUH pseudogene 3)
- CLDN9 (claudin 9)
- ADPRM (ADP-ribose/CDP-alcohol diphosphatase, manganese dependent)
- KCNK15 (potassium two pore domain channel subfamily K member 15)
- RSPH14 (radial spoke head 14 homolog)
- MED15 (mediator complex subunit 15)
- MRNIP (MRN complex interacting protein)
- PCID2 (PCI domain containing 2)
- FAM53B (family with sequence similarity 53 member B)
- ANXA2P3 (annexin A2 pseudogene 3)
- SOX3 (SRY-box transcription factor 3)
- CLCN5 (Cl-/H+ antiporter 5)
- PPAN (peter pan homolog)
- METTL2B (methyltransferase 2B, tRNA N3-cytidine)
- CEMIP2 (cell migration inducing hyaluronidase 2)
- AFF4 (ALF transcription elongation factor 4)
- CA11 (carbonic anhydrase 11 (inactive))
- SAV1 (salvador family WW domain containing protein 1)
- CWC25 (CWC25 spliceosome associated protein)
- GAB2 (GRB2 associated binding protein 2)
- INPP5A (inositol polyphosphate-5-phosphatase A)
- JADE3 (jade family PHD finger 3)
- PACSIN3 (protein kinase C and casein kinase substrate in neurons 3)
- KIF20A (kinesin family member 20A)
- UGGT2 (UDP-glucose glycoprotein glucosyltransferase 2)
- RAB5B (RAB5B, member RAS oncogene family)
- COCH (cochlin)
- PKD2 (polycystin 2, transient receptor potential cation channel)
- SH2D4A (SH2 domain containing 4A)
- SLC27A6 (solute carrier family 27 member 6)
- SLC22A4 (solute carrier family 22 member 4)
- ZNF639 (zinc finger protein 639)
- CCDC121 (coiled-coil domain containing 121)
- PSTPIP2 (proline-serine-threonine phosphatase interacting protein 2)
- PAFAH1B2 (platelet activating factor acetylhydrolase 1b catalytic subunit 2)
- CISH (cytokine inducible SH2 containing protein)
- FBXL15 (F-box and leucine rich repeat protein 15)
- LOC730101 (uncharacterized LOC730101)
- COQ6 (coenzyme Q6, monooxygenase)
- TRAIP (TRAF interacting protein)
- ZNF552 (zinc finger protein 552)
- VPS33A (VPS33A core subunit of CORVET and HOPS complexes)
- PROS1 (protein S)
- H2AC14 (H2A clustered histone 14)
- TUBA3C (tubulin alpha 3c)
- PCSK7 (proprotein convertase subtilisin/kexin type 7)
- AVEN (apoptosis and caspase activation inhibitor)
- FKBP8 (FKBP prolyl isomerase 8)
- HIKESHI (heat shock protein nuclear import factor hikeshi)
- THRAP3 (thyroid hormone receptor associated protein 3)
- MANEA (mannosidase endo-alpha)
- ZNF248 (zinc finger protein 248)
- CLEC16A (C-type lectin domain containing 16A)
- FBXO46 (F-box protein 46)
- ATG14 (autophagy related 14)
- NPY5R (neuropeptide Y receptor Y5)
- FLRT3 (fibronectin leucine rich transmembrane protein 3)
- UBQLN4 (ubiquilin 4)
- BTF3P11 (basic transcription factor 3 pseudogene 11)
- CCDC186 (coiled-coil domain containing 186)
- DCAF17 (DDB1 and CUL4 associated factor 17)
- GCA (grancalcin)
- ABCA11P (ATP binding cassette subfamily A member 11, pseudogene)
- RECQL4 (RecQ like helicase 4)
- MVP (major vault protein)
- PTK6 (protein tyrosine kinase 6)
- ATAD5 (ATPase family AAA domain containing 5)
- RPL26 (ribosomal protein L26)
- SPIDR (scaffold protein involved in DNA repair)
- ZNF701 (zinc finger protein 701)
- C17orf75 (chromosome 17 open reading frame 75)
- SPINK4 (serine peptidase inhibitor Kazal type 4)
- CTSK (cathepsin K)
- NAA38 (N-alpha-acetyltransferase 38, NatC auxiliary subunit)
- PGPEP1 (pyroglutamyl-peptidase I)
- CDT1 (chromatin licensing and DNA replication factor 1)
- LOC390998
- MGC12488
- TMUB2 (transmembrane and ubiquitin like domain containing 2)
- RPS14P3 (ribosomal protein S14 pseudogene 3)
- PLEKHB1 (pleckstrin homology domain containing B1)
- RFTN1 (raftlin, lipid raft linker 1)
- HMGB3P1 (high mobility group box 3 pseudogene 1)
- CCT6B (chaperonin containing TCP1 subunit 6B)
- TEAD3 (TEA domain transcription factor 3)
- SLC26A6 (solute carrier family 26 member 6)
- MXD3 (MAX dimerization protein 3)
- GUSBP3 (GUSB pseudogene 3)
- SCD5 (stearoyl-CoA desaturase 5)
- VGF (VGF nerve growth factor inducible)

Gene list: oxantel-5338
